Organism: Mus musculus
Source: Enrichr library Gene Perturbations from GEO
Set type: genes differentially expressed after knockdown, knockout, mutation or overexpression of the named gene
Resource: http://www.ncbi.nlm.nih.gov/geo/

Up-regulated or higher (265):
Bri3, Etfdh, Pea15a, Crip2, Xirp1, Cd59a, Gfer, Plekhb2, Pim3, Slc25a20, Hsdl2, Nckap1, Uqcrq, Ivd, Rps23, Mknk2, Ndufa7, Nop10, Mat2a, Rps3, Ndufb2, Hadh, Stmp1, Pdcd5, Isca2,
Dync1h1, Myzap, Romo1, Polr2l, Pomp, Lgals1, Cdc37, Rpl36, Tgtp1, Psap, Timm13, Fastk, Hspa9, Ndrg2, Ndufb7, Cox17, Adcy3, Smyd1, Cdh5, Fhl1, Tnnt2, B2m, Acsl1, Slc6a6, Rps2,
Ndufb8, Sod1, Hopx, Lonp2, Tef, Eef1a2, Hip1r, Sucla2, Pxmp2, Stoml2, Ankrd1, Chd4, Timm23, Nek7, Sgca, Kdelr1, Rrad, Rpl34, Lmo7, Saraf, Anxa6, Acta1, Ptp4a1, Lclat1, Rhob,
Gga2, Srpk3, Nrap, Ndufab1, Acadl, Atp5if1, Tuba8, Suclg1, Ivns1abp, Rcan1, Cox7a1, Scp2, Arl2bp, Dmpk, Atp1a1, Fabp3, Btf3, Dbi, Ndufa5, Serinc3, Ndufs1, Bag3, Oxct1, Rps27rt, Hsp90b1,
Hsp90ab1, Igkj1, Rps15a, Rpl22l1, Itpkb, Pgm2, Cox7a2, Igtp, Gstk1, Gng5, Col4a2, Sun2, Rps10, Lamtor3, Guk1, Tle5, Higd2a, Nkiras1, Cox6a2, Pygm, Mpc2, Slc12a7, Gm15772, Lsm3, Mb,
Itm2b, Trappc2l, Cpt2, Uqcrb, Map1lc3a, Uck2, Glo1, Adss1, Cavin2, Uqcrc1, Mcfd2, Dynll2, Herpud1, Tmem160, Atp5mj, Hcfc1r1, Septin7, Myl3, Ckmt2, Uqcrh, Cox7a2l, Echs1, Hsd17b4, Abca4, Efnb3,
Mrps17, Rpl13, Pdrg1, Mrpl34, Rps6ka2, Pfkm, Lrpprc, Ech1, Mrpl28, Pdha1, Xpr1, Ndufs3, Ndufa3, Acot13, Ethe1, Esrra, Prdx5, Tnni3, Idh2, H2af-ps2, Hsp90aa1, Ptp4a3, Ndufb11, Hsd17b10, Hadhb,
Ndufb10, Htra1, Myh6, Eci1, Rps7, Myl12b, Rpl19, Nrp1, Bckdha, Etfb, Nnt, Mybpc3, Ndufs2, Nsa2, Ndufs5, Fhl2, Art3, Gm11353, Fkbp4, Tradd, Txn2, Gatd3a, Wdr1, Gsto1, Bag2,
Coq10a, Hspa5, Plbd1, Foxo4, Ndufb3, Ak1, Mrps14, Hrc, Iigp1, Rpl28, Ldb3, Oga, Dnaaf10, Clu, Apip, Ly6a, Mrpl30, Phyh, Arl6ip5, Hspd1, Acaa2, Ctsf, Rsrp1, Slmap, Park7,
Hspb8, Capns1, Cox8b, Pnpla2, Col4a1, Ifitm3, Ly6e, Cystm1, Zfand6, Dscaml1, Cebpb, Mrpl18, Csrp3, Rps3a1, Slc25a4, Coa3, Cct7, Comt, GM19491, Nppb, Ahcyl1, Atp5f1e, Gabarapl1, Dsp, H3c14,
Tnnc1, Irgm2, Mrps34, Ube2r2, Tpt1, Prp2, Ly6c1, Prdx1, Ewsr1, Rpsa-ps10, Atp5po, Ddit4, Psme1, Usp5, Hk2

Down-regulated or lower (335):
Ptges2 Tff1 Hgs Arfgap2 Rnf10 Hint2 Ginm1 Ptgds Nipsnap2 Dip2b Memo1 Actg1 Kmt5a Lamp1 Hcn2 Ciao2a Pgk1 Ppia Mt2 Myl4 Atp5f1a Pdhb Nudt3 Ndufb5 Trpc4ap
Gja1 Plk3 Nav2 Pvalb Ces1d Ier3 Lpl Gpc1 Pptc7 Hmgb3 Fmc1 Pkm Bzw2 Cs LOC100503923 Ptp4a2 Rpl37a Capzb Ociad1 Pnkd Islr Mef2d Perp Sf3a2 Pygb
Myl7 Abcd3 Hba-a1 Trim27 Stx12 Mgp Gltp Sspn Slc25a39 Psme4 Ubl5 Ubc Snrpb Atp11a Clip1 Dipk1b Stk40 Rabac1 Idh3a Aco2 Chchd10 Cd63 Uqcr11 Rps6 Jund
App Tuba1a Fkbp8 Ppif Tmem119 2310061I04Rik Rit1 Flot1 Atp5pf Rnf167 Fth1 Cyp2e1 Actb H3f3b Thap4 Ftl1-ps2 Atp6v0c Hbb-b2 Rab5if Gsn Acta2 Syngr2 Alk U2af2 Morf4l1
Myl2 Actc1 Bckdhb Laptm4a Hpcal1 Pcolce Alas1 Tuba1b Atp5mk Ptms Gstm1 Pla2g12a Sprr1b Ppp1r18 Cyc1 Selenof Acads Coq9 Tspo Rsph1 Gstp1 Lrp1 Ift88 Wnk1 Macf1
Arln Clptm1 Rnasek Eno1b Foxred1 BC004004 S100a1 Inpp4a Anxa11 Tspo2 Hint1 Sdhc Surf4 Mff Mfn1 Sod3 Atp6v1g1 Tmem129 Rpl37 Hbb-b1 Tpi1 Nrtn Rpl10 Tmed4 Mt1
Acss1 Mcrip1 Pdk4 Mypop Tex261 Bag1 Prnp Or13j1 Htra2 Clic4 9530068E07Rik Myadm Aldoa Mlf1 Cd74 Smpd1 Pabpc4 Tmem230 Fahd1 Dnpep Tuba1c Nudt4 Cmc2 Phf1 Lyz2
Gdpd3 Mdh2 Pdcl3 Hba-a2 Ryr2 Gm10221 Ndufa11 Serpine2 Cox7b Msrb1 Fbln1 Fscn1 Uqcrc2 Igf1 Acadm Nppa Chpf Psma6 Ldha Rap1gap Atp6v0e2 Myl9 Ndufa9 Wbp1 Reep5
Elob Dhodh Ctsd Arf1 Gnai2 Copa Bsg Ntn1 Emp2 Nudcd3 Scx Sprr2g Uqcr10 Cirbp Immt Slc4a3 Selenbp1 Mapkapk5 Skp1 Ltbp4 Slc6a9 Psd Igf2bp2 Maea Atp5f1c
Sugt1 Rnaset2a Akt2 Gm10709 Mef2a Cd81 Glrx Glrx3 Sdhd Corin Hibadh Maf1 Col1a1 Pip4k2c Akt1 Col1a2 Rplp0 Gm9222 Igsf10 Cyfip2 H6pd Bgn Ube2l3 Dcaf12 Hba-ps3
Gcdh Fxyd1 Gas6 Trak1 Gas1 Zfp94 Mrpl27 Basp1 Myl1 Clip4 Ldhb Cisd1 Angptl2 Txnip Tbc1d10a Rtn2 Ubb Dhrs7 Syngr1 Stard10 S100a6 Lum Dcn H1f2 Gpi1
Nedd1 Rpl41 Pla2g1b Twf2 Eef1a1 Sh3bgr Col6a1 Prkar1a Rps11 Tsc22d4 Nomo1 Smoc2 Gaa Ahnak Slc25a11 Gars1 Ndufv1 Sec31a Sumo3 Dstn Ramp1 Epn1 Mrpl52 Hfe Sprr2e
Mlycd Hdgf Vps51 Me1 Ppp2r5a Nudt19 Rps16-ps2 Anxa5 Cox6a1 Eif3k Krtap5-1 Arhgap39 Polr2f Gapdh Ccng1 Csnk1a1 Ybx1 Fbxo6 Tango2 Fez2 Pam Oaz1-ps Gtpbp4 Sdhb Naxe
Sqstm1 Srpra Slc35b1 Chpt1 Hap1 Serping1 Ndrg4 Anapc5 S100a13 Zc3h3

Gene list: ESRRA KO mouse GSE8106 sample 2613
Study: GSE8106
